isopropamide iodide-2720
Homo sapiens, Enrichr library Old CMAP

Set type: genes differentially expressed after treatment with a drug or compound
Resource: http://www.broadinstitute.org/cmap/

Up-regulated or higher (100):
ABTB2, ADRA2C, AFF4, ALDH1L1, AP3S2, APOM, APP, AR, ARID4B, ARL4D, B3GALNT1, BCL2, BIN1, BTN3A1, CACNG1, CARD10, CCDC121, CCDC28B, CCDC40, CDC25C, CEMP1, CHML, CLTA, CNTNAP3B, CYTH1,
DNAH17, DOLK, DPY19L1, EPHB3, FA2H, FBXO2, FCAR, FFAR3, FGFR3, FLOT1, FUT7, G0S2, GFER, GPR15, GPX2, GSTA3, GUK1, GYG2, H2AC14, H2AC4, H4C1, HIPK3, HLCS, HPD, HPGD,
ID3, IGLJ3, KCND1, KIFC3, KIT, LILRA6, LOC100287008, LOC100287076, MCFD2, MCPH1, MED25, MGAT3, MYL10, NADK, NCAPH2, NDST1, NFATC1, NPHP1, NPM3, NUP188, OR6A2, OTOR, PDLIM7, PGCKA1, PLD1,
PLEK2, PLK4, PMS2P3, POU2F3, PTPRN2, RAB40B, RAPGEF1, RAPGEFL1, RPH3A, SCAMP5, SGCE, SLC25A30, SLC66A1, SMTN, SNCG, SORCS3, STUM, SYNDIG1, TBC1D1, TNFRSF25, TRAIP, TRIM29, UTP14A, XPNPEP2, ZFPL1

Down-regulated or lower (100):
- LOC729164
- XRCC3 (X-ray repair cross complementing 3)
- ACOX2 (acyl-CoA oxidase 2)
- SLC7A9 (solute carrier family 7 member 9)
- FKBP5 (FKBP prolyl isomerase 5)
- CDKL3 (cyclin dependent kinase like 3)
- NACA2 (nascent polypeptide associated complex subunit alpha 2)
- DTX2 (deltex E3 ubiquitin ligase 2)
- FLJ00049
- URM1 (ubiquitin related modifier 1)
- HOXC8 (homeobox C8)
- ARMCX4 (armadillo repeat containing X-linked 4)
- GUSBP3 (GUSB pseudogene 3)
- SULT1B1 (sulfotransferase family 1B member 1)
- CLSPN (claspin)
- TICAM1 (TIR domain containing adaptor molecule 1)
- RNF126P1 (ring finger protein 126 pseudogene 1)
- TMC5 (transmembrane channel like 5)
- PDE6C (phosphodiesterase 6C)
- PPDPF (pancreatic progenitor cell differentiation and proliferation factor)
- CCDC85C (coiled-coil domain containing 85C)
- MINAR1 (membrane integral NOTCH2 associated receptor 1)
- CYSLTR1 (cysteinyl leukotriene receptor 1)
- MXD3 (MAX dimerization protein 3)
- SLC12A6 (solute carrier family 12 member 6)
- STAT5A (signal transducer and activator of transcription 5A)
- NAG18
- TUBB2A (tubulin beta 2A class IIa)
- NEUROD4 (neuronal differentiation 4)
- REC8 (REC8 meiotic cohesin complex component)
- UPB1 (beta-ureidopropionase 1)
- BAHCC1 (BAH domain and coiled-coil containing 1)
- PRDM1 (PR/SET domain 1)
- SPINK2 (serine peptidase inhibitor Kazal type 2)
- ZBTB39 (zinc finger and BTB domain containing 39)
- GPR75 (G protein-coupled receptor 75)
- ARHGEF1 (Rho guanine nucleotide exchange factor 1)
- MILR1 (mast cell immunoglobulin like receptor 1)
- RHOBTB2 (Rho related BTB domain containing 2)
- ERN2 (endoplasmic reticulum to nucleus signaling 2)
- LPAR4 (lysophosphatidic acid receptor 4)
- GPRC5C (G protein-coupled receptor class C group 5 member C)
- NKX3-2 (NK3 homeobox 2)
- LIME1 (Lck interacting transmembrane adaptor 1)
- NOD2 (nucleotide binding oligomerization domain containing 2)
- PACC1 (proton activated chloride channel 1)
- H2AC13 (H2A clustered histone 13)
- SKIL (SKI like proto-oncogene)
- PREX2 (phosphatidylinositol-3,4,5-trisphosphate dependent Rac exchange factor 2)
- SNX15 (sorting nexin 15)
- TCTN2 (tectonic family member 2)
- SNAPC2 (small nuclear RNA activating complex polypeptide 2)
- TIGD6 (tigger transposable element derived 6)
- TRNAU1AP (tRNA selenocysteine 1 associated protein 1)
- PLD3 (phospholipase D family member 3)
- SMG1 (SMG1 nonsense mediated mRNA decay associated PI3K related kinase)
- OLR1 (oxidized low density lipoprotein receptor 1)
- ANKRD13C-DT (ANKRD13C divergent transcript)
- EHD3 (EH domain containing 3)
- IFNA14 (interferon alpha 14)
- SPATA2L (spermatogenesis associated 2 like)
- RAB3IL1 (RAB3A interacting protein like 1)
- VASH2 (vasohibin 2)
- LZTS3 (leucine zipper tumor suppressor family member 3)
- C22orf46P (chromosome 22 open reading frame 46, pseudogene)
- PRKCZ (protein kinase C zeta)
- ZNF768 (zinc finger protein 768)
- SPTLC3 (serine palmitoyltransferase long chain base subunit 3)
- ENTPD5 (ectonucleoside triphosphate diphosphohydrolase 5)
- FILIP1L (filamin A interacting protein 1 like)
- UAP1L1 (UDP-N-acetylglucosamine pyrophosphorylase 1 like 1)
- PIP4K2B (phosphatidylinositol-5-phosphate 4-kinase type 2 beta)
- TPM3 (tropomyosin 3)
- L2HGDH (L-2-hydroxyglutarate dehydrogenase)
- OR2F1 (olfactory receptor family 2 subfamily F member 1)
- RAB13 (RAB13, member RAS oncogene family)
- H2AC8 (H2A clustered histone 8)
- GPC3 (glypican 3)
- CLGN (calmegin)
- ELP6 (elongator acetyltransferase complex subunit 6)
- PRRG4 (proline rich and Gla domain 4)
- POM121L2 (POM121 transmembrane nucleoporin like 2)
- RCAN3 (regulator of calcineurin 3)
- OR7E156P (olfactory receptor family 7 subfamily E member 156 pseudogene)
- H2BC10 (H2B clustered histone 10)
- SETD1A (SET domain containing 1A, histone lysine methyltransferase)
- PLTP (phospholipid transfer protein)
- SUZ12P1 (SUZ12 pseudogene 1)
- PLEKHF1 (pleckstrin homology and FYVE domain containing 1)
- ZCWPW1 (zinc finger CW-type and PWWP domain containing 1)
- PPP1R3C (protein phosphatase 1 regulatory subunit 3C)
- SLC12A5 (solute carrier family 12 member 5)
- LOC100288941
- RGP1 (RGP1 partner of RAB6A GEF complex)
- PKD2L2 (polycystin 2 like 2, transient receptor potential cation channel)
- FLT4 (fms related receptor tyrosine kinase 4)
- CCDC71 (coiled-coil domain containing 71)
- PCDHGB5 (protocadherin gamma subfamily B, 5)
- BMERB1 (bMERB domain containing 1)
- PGP (phosphoglycolate phosphatase)
